Organism: Homo sapiens
Source: Harmonizome dataset Tahoe Therapeutics Tahoe 100M Perturbation Atlas
Set type: drug perturbation
Association: gene-drug perturbation associations by differential expression of gene following drug perturbation
Measurement: gene expression by RNA-seq

Increased expression (100):
NEBL, TENM3, ZNF608, NALF1, RERE, DST, ARHGAP32, SMAD6, ARID1B, HNRNPA1, EPC1, STAT1, FAT1, MAP3K14, BMPR2, JMJD1C, DNAJC1, CAMTA1, ARID2, AKT3, AGAP1, HNRNPU, SKIL, NGLY1, RPL4,
RPS4X, OSBPL10, GYS1, KDM3A, COL5A2, NFIA, ZBTB20, ANKRD36, TOX, CHD7, ATP11A, ZNF292, ZC3H12B, TRIO, TMEM41B, YEATS2, PRELID2, ANKRD12, TPD52, MLLT10, PARD3, RPL13A, ELF2, MAML3, NAP1L1,
IPO7, ID4, SMAP1, FNDC3B, BNIP3L, MYH9, GOLIM4, RPL3, DENND5A, SPTBN1, RBM33, P4HA1, GBE1, CUX1, NPM1, MXI1, EEF1G, DNAJC6, GSE1, HNRNPR, AUTS2, BMPR1A, SP3, RPS3, EEF1A1,
SYNE2, KIAA1328, KIAA1958, CEP250, ATXN7, OGA, QKI, SBF2, PHF3, CCNY, TTC28, PPP3CA, SET, AFDN, PDE4D, CDK19, NUMA1, PIAS2, DIDO1, LARGE1, HNRNPA2B1, APLP2, UACA, USP34, BLTP1

Decreased expression (100):
- GAPDH (glyceraldehyde-3-phosphate dehydrogenase)
- ERBB4 (erb-b2 receptor tyrosine kinase 4)
- HSP90AA1 (heat shock protein 90 alpha family class A member 1)
- NPAS3 (neuronal PAS domain protein 3)
- SCD (stearoyl-CoA desaturase)
- CTNNA3 (catenin alpha 3)
- SEMA3D (semaphorin 3D)
- HSPD1 (heat shock protein family D (Hsp60) member 1)
- ERO1A (endoplasmic reticulum oxidoreductase 1 alpha)
- HSP90B1 (heat shock protein 90 beta family member 1)
- CDH18 (cadherin 18)
- TMSB10 (thymosin beta 10)
- HSP90AB1 (heat shock protein 90 alpha family class B member 1)
- RAD51B (RAD51 paralog B)
- SLIT2 (slit guidance ligand 2)
- VDAC1 (voltage dependent anion channel 1)
- ACTG1 (actin gamma 1)
- HMGA1 (high mobility group AT-hook 1)
- PFN1 (profilin 1)
- RPLP1 (ribosomal protein lateral stalk subunit P1)
- RBPJ (recombination signal binding protein for immunoglobulin kappa J region)
- LRBA (LPS responsive beige-like anchor protein)
- CADM2 (cell adhesion molecule 2)
- LDHA (lactate dehydrogenase A)
- SOX4 (SRY-box transcription factor 4)
- P4HB (prolyl 4-hydroxylase subunit beta)
- SERBP1 (SERPINE1 mRNA binding protein 1)
- HSPA5 (heat shock protein family A (Hsp70) member 5)
- HMGB1 (high mobility group box 1)
- APBB2 (amyloid beta precursor protein binding family B member 2)
- IMMP2L (inner mitochondrial membrane peptidase subunit 2)
- KPNB1 (karyopherin subunit beta 1)
- WDR45B (WD repeat domain 45B)
- ENO1 (enolase 1)
- LRPPRC (leucine rich pentatricopeptide repeat containing)
- EGR1 (early growth response 1)
- MCTP1 (multiple C2 and transmembrane domain containing 1)
- PRICKLE1 (prickle planar cell polarity protein 1)
- SYAP1 (synapse associated protein 1)
- GARS1 (glycyl-tRNA synthetase 1)
- LMAN1 (lectin, mannose binding 1)
- IARS1 (isoleucyl-tRNA synthetase 1)
- PDIA3 (protein disulfide isomerase family A member 3)
- MAP1LC3B (microtubule associated protein 1 light chain 3 beta)
- ANK2 (ankyrin 2)
- HNRNPC (heterogeneous nuclear ribonucleoprotein C)
- LOC112694756 (uncharaterized LOC112694756)
- KHDRBS1 (KH RNA binding domain containing, signal transduction associated 1)
- PTMA (prothymosin alpha)
- BACH2 (BACH transcriptional regulator 2)
- RPL8 (ribosomal protein L8)
- CALU (calumenin)
- ATP5F1B (ATP synthase F1 subunit beta)
- CCSER1 (coiled-coil serine rich protein 1)
- NUFIP2 (nuclear FMR1 interacting protein 2)
- POTEF (POTE ankyrin domain family member F)
- RAB7A (RAB7A, member RAS oncogene family)
- PCNX4 (pecanex 4)
- EIF5B (eukaryotic translation initiation factor 5B)
- PRKDC (protein kinase, DNA-activated, catalytic subunit)
- EIF2S3 (eukaryotic translation initiation factor 2 subunit gamma)
- YBX1 (Y-box binding protein 1)
- NT5C2 (5'-nucleotidase, cytosolic II)
- ARIH1 (ariadne RBR E3 ubiquitin protein ligase 1)
- GRID2 (glutamate ionotropic receptor delta type subunit 2)
- NAA15 (N-alpha-acetyltransferase 15, NatA auxiliary subunit)
- MLIP (muscular LMNA interacting protein)
- GAB2 (GRB2 associated binding protein 2)
- TUBA1B (tubulin alpha 1b)
- RPS21 (ribosomal protein S21)
- HSPA9 (heat shock protein family A (Hsp70) member 9)
- FBXO11 (F-box protein 11)
- NUCKS1 (nuclear casein kinase and cyclin dependent kinase substrate 1)
- FBL (fibrillarin rRNA 2'-O-methyltransferase)
- PPDPF (pancreatic progenitor cell differentiation and proliferation factor)
- TPI1 (triosephosphate isomerase 1)
- RPL28 (ribosomal protein L28)
- CCDC138 (coiled-coil domain containing 138)
- CAMKMT (calmodulin-lysine N-methyltransferase)
- TPM4 (tropomyosin 4)
- RPS15 (ribosomal protein S15)
- TTC3 (tetratricopeptide repeat domain 3)
- BSG (basigin (Ok blood group))
- RAPGEF2 (Rap guanine nucleotide exchange factor 2)
- ZFP36L1 (ZFP36 like 1 zinc finger CCCH-type)
- HOMER1 (homer scaffold protein 1)
- CRK (CRK proto-oncogene, adaptor protein)
- AKAP6 (A-kinase anchoring protein 6)
- PEG10 (paternally expressed 10)
- SALL4 (spalt like transcription factor 4)
- NOP58 (NOP58 ribonucleoprotein)
- DDX46 (DEAD-box helicase 46)
- PIK3C2A (phosphatidylinositol-4-phosphate 3-kinase catalytic subunit type 2 alpha)
- PACS1 (phosphofurin acidic cluster sorting protein 1)
- TOP2A (DNA topoisomerase II alpha)
- SHROOM3 (shroom family member 3)
- DNAJA1 (DnaJ heat shock protein family (Hsp40) member A1)
- ATP9A (ATPase phospholipid transporting 9A)
- MAP1B (microtubule associated protein 1B)
- TUBB (tubulin beta class I)

Gene set: Larotrectinib sulfate_C-33 A
Larotrectinib sulfate perturbation in C-33 A cell line (Tahoe Therapeutics)
